Organism: Homo sapiens
Source: Harmonizome dataset CMAP Signatures of Differentially Expressed Genes for Small Molecules
Set type: small molecule perturbation
Association: gene-small molecule associations by differential expression of gene following small molecule perturbation
Measurement: gene expression by microarray

Increased expression (97):
GABBR1, AKR1C1, TJAP1, MEF2A, DCAKD, ACTG2, NLRX1, NF2, PTPRS, GLUD2, KCNJ5, CSF1R, RANBP1, EMID1, PSMD9, MAN2A2, KRTAP5-8, OTUB2, TRIO, TNFRSF13B, SYCP2, CYB561, LRRC23, CSHL1, KIF1A,
INPP5J, EPHA2, AKAP8L, FOXN2, TRPM4, ACAN, PALS2, IGFBP3, IGHMBP2, EZR, IFNA14, ZBED4, ODAD2, ARSD, CD3D, ADAP2, RARS1, PIM2, ERN2, CYTH4, PPP1R37, CLSPN, APOE, VPS37A, VIPR1,
GALNT12, CYP3A4, POLDIP3, PIK3R5, MED27, GALK1, PTCRA, ABCB8, UBN1, MRPL44, CHST10, MSL3, MFAP5, CACTIN, SLC6A16, NR4A1, RRP1B, HAMP, IRF1, CYP27A1, HECW1, HTR1F, TTC12, SOCS2, BCL2,
PLEKHO2, ARHGDIA, SWAP70, OCRL, TRPC4AP, NFKBIE, HK2, DHRS12, KLF6, PADI4, MYL6, CD6, ENTPD3, TASL, EDN3, IFI35, MAPK7, MFGE8, CIDEC, LRCH1, PEX16, PDE10A

Decreased expression (96):
- ERCC2 (ERCC excision repair 2, TFIIH core complex helicase subunit)
- YIF1B (Yip1 interacting factor homolog B, membrane trafficking protein)
- MTCL1 (microtubule crosslinking factor 1)
- CLDND1 (claudin domain containing 1)
- ZBTB22 (zinc finger and BTB domain containing 22)
- HTR1E (5-hydroxytryptamine receptor 1E)
- ZMAT5 (zinc finger matrin-type 5)
- TRMT11 (tRNA methyltransferase 11)
- BBOF1 (basal body orientation factor 1)
- PAQR6 (progestin and adipoQ receptor family member 6)
- ABHD4 (abhydrolase domain containing 4, N-acyl phospholipase B)
- MYO1E (myosin IE)
- MINDY1 (MINDY lysine 48 deubiquitinase 1)
- ZNF140 (zinc finger protein 140)
- ASB9 (ankyrin repeat and SOCS box containing 9)
- TCP10L3 (t-complex 10 like 3 (pseudogene))
- LOC257152
- TMEM53 (transmembrane protein 53)
- SEC61A2 (SEC61 translocon subunit alpha 2)
- YAF2 (YY1 associated factor 2)
- ATP8B2 (ATPase phospholipid transporting 8B2)
- KLK8 (kallikrein related peptidase 8)
- SCAI (suppressor of cancer cell invasion)
- ITPKB (inositol-trisphosphate 3-kinase B)
- RSF1 (remodeling and spacing factor 1)
- BAHCC1 (BAH domain and coiled-coil containing 1)
- ZNF219 (zinc finger protein 219)
- ATAD5 (ATPase family AAA domain containing 5)
- BCAS1 (brain enriched myelin associated protein 1)
- HOXC5 (homeobox C5)
- KYAT1 (kynurenine aminotransferase 1)
- CASD1 (CAS1 domain sialic acid O acetyltransferase 1)
- SLC8B1 (solute carrier family 8 member B1)
- KMT5A (lysine methyltransferase 5A)
- SIPA1 (signal-induced proliferation-associated 1)
- CORT (cortistatin)
- BAGE (B melanoma antigen)
- RAB36 (RAB36, member RAS oncogene family)
- ZFP30 (ZFP30 zinc finger protein)
- SMPDL3B (sphingomyelin phosphodiesterase acid like 3B)
- GTF2H2B (general transcription factor IIH subunit 2B (pseudogene))
- CRYBG3 (crystallin beta-gamma domain containing 3)
- SPAG4 (sperm associated antigen 4)
- ZNF76 (zinc finger protein 76)
- PIGH (phosphatidylinositol glycan anchor biosynthesis class H)
- LYPLA2P1 (LYPLA2 pseudogene 1)
- GJA1 (gap junction protein alpha 1)
- NIPSNAP2 (nipsnap homolog 2)
- ATAT1 (alpha tubulin acetyltransferase 1)
- MAFB (MAF bZIP transcription factor B)
- SLC25A23 (solute carrier family 25 member 23)
- OPLAH (5-oxoprolinase, ATP-hydrolysing)
- TBC1D2 (TBC1 domain family member 2)
- FOXD1 (forkhead box D1)
- TTC28 (tetratricopeptide repeat domain 28)
- ZBED8 (zinc finger BED-type containing 8)
- MAP9 (microtubule associated protein 9)
- TMEM62 (transmembrane protein 62)
- GMEB1 (glucocorticoid modulatory element binding protein 1)
- INF2 (inverted formin 2)
- AFAP1 (actin filament associated protein 1)
- RPE (ribulose-5-phosphate-3-epimerase)
- LTC4S (leukotriene C4 synthase)
- CHST11 (carbohydrate sulfotransferase 11)
- GDAP2 (ganglioside induced differentiation associated protein 2)
- ST3GAL5 (ST3 beta-galactoside alpha-2,3-sialyltransferase 5)
- MVD (mevalonate diphosphate decarboxylase)
- DSCAM (DS cell adhesion molecule)
- USP20 (ubiquitin specific peptidase 20)
- NOTCH4 (notch receptor 4)
- CWC25 (CWC25 spliceosome associated protein)
- BMAL2 (basic helix-loop-helix ARNT like 2)
- RGS17 (regulator of G protein signaling 17)
- RFX7 (regulatory factor X7)
- SNX15 (sorting nexin 15)
- HROB (homologous recombination factor with OB-fold)
- ARHGAP5 (Rho GTPase activating protein 5)
- ACTR8 (actin related protein 8)
- GPR68 (G protein-coupled receptor 68)
- WWC2 (WW and C2 domain containing 2)
- SCYL2 (SCY1 like pseudokinase 2)
- SAMHD1 (SAM and HD domain containing deoxynucleoside triphosphate triphosphohydrolase 1)
- BEGAIN (brain enriched guanylate kinase associated)
- MEX3C (mex-3 RNA binding family member C)
- PLCD1 (phospholipase C delta 1)
- CNNM4 (cyclin and CBS domain divalent metal cation transport mediator 4)
- PDP1 (pyruvate dehydrogenase phosphatase catalytic subunit 1)
- MT3 (metallothionein 3)
- DNAL4 (dynein axonemal light chain 4)
- EFNA3 (ephrin A3)
- RAB3A (RAB3A, member RAS oncogene family)
- CCZ1B (CCZ1B vacuolar protein trafficking and biogenesis associated)
- PIGB (phosphatidylinositol glycan anchor biosynthesis class B)
- RPGR (retinitis pigmentosa GTPase regulator)
- CDC50A (cell division cycle 50 P4-ATPase accessory subunit A)
- RUSC2 (RUN and SH3 domain containing 2)

Set: 11-deoxy-16,16-dimethylprostaglandin E2-7514
